CPC007 A549 24H-k784-3187-10.0
Homo sapiens, Enrichr library LINCS L1000 Chem Pert

Set type: genes differentially expressed after treatment with a drug or compound
Resource: https://clue.io/

Up-regulated or higher (61):
DDX4, VIPAS39, ZNF148, AP1S1, KIRREL1, ITIH4, SIGLEC8, KLHL26, MAP2K2, SH3BP5, ATP5F1D, KLK10, PTK2B, PTMA, BTF3P11, DCAF11, PPP6R1, RAB3GAP1, AKR1B1, IFNA10, COCH, ARL2BP, SLC5A6, ITGB4, MTMR7,
CNMD, CA4, NCR3, ARHGAP19, HUNK, NBR1, LMX1B, LDLRAP1, CDC40, BCR, DR1, NR0B1, CBX3, CACNG5, BAX, ABAT, FAM149B1, ARHGEF9, PTGES, ZNF821, CBLL1, KRT4, PATJ, CEP76, DTNB,
DEXI, ENDOU, MEIS3P1, ZNF83, NR0B2, ZNF862, HUS1, GLUL, KCNJ1, HOMER2, ITGA2B

Down-regulated or lower (95):
- ACTL7B (actin like 7B)
- LRRC41 (leucine rich repeat containing 41)
- DECR1 (2,4-dienoyl-CoA reductase 1)
- GABRA4 (gamma-aminobutyric acid type A receptor subunit alpha4)
- C14orf93 (chromosome 14 open reading frame 93)
- CASKIN2 (CASK interacting protein 2)
- C2CD2 (C2 calcium dependent domain containing 2)
- NMT1 (N-myristoyltransferase 1)
- ZNF768 (zinc finger protein 768)
- BLOC1S1 (biogenesis of lysosomal organelles complex 1 subunit 1)
- ELAVL4 (ELAV like RNA binding protein 4)
- ALAD (aminolevulinate dehydratase)
- ARMH3 (armadillo like helical domain containing 3)
- CD86 (CD86 molecule)
- TMCO1 (transmembrane and coiled-coil domains 1)
- EPRS1 (glutamyl-prolyl-tRNA synthetase 1)
- TSPAN3 (tetraspanin 3)
- CD81 (CD81 molecule)
- ARL1 (ARF like GTPase 1)
- LAMA3 (laminin subunit alpha 3)
- NOS3 (nitric oxide synthase 3)
- APOE (apolipoprotein E)
- GUCY1A2 (guanylate cyclase 1 soluble subunit alpha 2)
- CLEC7A (C-type lectin domain containing 7A)
- CSNK1G1 (casein kinase 1 gamma 1)
- ATN1 (atrophin 1)
- CACNB1 (calcium voltage-gated channel auxiliary subunit beta 1)
- CCR10 (C-C motif chemokine receptor 10)
- EP300 (EP300 lysine acetyltransferase)
- CCR4 (C-C motif chemokine receptor 4)
- BLMH (bleomycin hydrolase)
- AURKA (aurora kinase A)
- ARHGAP33 (Rho GTPase activating protein 33)
- ZMIZ1 (zinc finger MIZ-type containing 1)
- BCAT1 (branched chain amino acid transaminase 1)
- ATP6V1D (ATPase H+ transporting V1 subunit D)
- BNC2 (basonuclin zinc finger protein 2)
- RPN1 (ribophorin I)
- TARBP1 (tRNA guanosine 2 -O-methyltransferase TARBP1)
- CASP10 (caspase 10)
- CD8B (CD8 subunit beta)
- ATF4 (activating transcription factor 4)
- TIMELESS (timeless circadian regulator)
- CDKN1C (cyclin dependent kinase inhibitor 1C)
- AKT1 (AKT serine/threonine kinase 1)
- CHRNA4 (cholinergic receptor nicotinic alpha 4 subunit)
- SMC4 (structural maintenance of chromosomes 4)
- GTF2E2 (general transcription factor IIE subunit 2)
- CCL18 (C-C motif chemokine ligand 18)
- DDR1 (discoidin domain receptor tyrosine kinase 1)
- FUBP1 (far upstream element binding protein 1)
- LINC00574 (long independently transcribed non-coding RNA 574)
- ABHD5 (abhydrolase domain containing 5, lysophosphatidic acid acyltransferase)
- CSGALNACT2 (chondroitin sulfate N-acetylgalactosaminyltransferase 2)
- CRB1 (crumbs cell polarity complex component 1)
- DYNLL1 (dynein light chain LC8-type 1)
- KPNB1 (karyopherin subunit beta 1)
- CYP1A1 (cytochrome P450 family 1 subfamily A member 1)
- KIFBP (kinesin family binding protein)
- HESX1 (HESX homeobox 1)
- C6orf62 (chromosome 6 open reading frame 62)
- DHRS7B (dehydrogenase/reductase 7B)
- B3GALT1 (beta-1,3-galactosyltransferase 1)
- SOX11 (SRY-box transcription factor 11)
- DUSP4 (dual specificity phosphatase 4)
- ASTN1 (astrotactin 1)
- C7 (complement C7)
- ABCC3 (ATP binding cassette subfamily C member 3)
- ADGRE3 (adhesion G protein-coupled receptor E3)
- POP4 (POP4 ribonuclease P/MRP subunit)
- GMNN (geminin DNA replication inhibitor)
- CLN3 (CLN3 lysosomal/endosomal transmembrane protein, battenin)
- EPB41L2 (erythrocyte membrane protein band 4.1 like 2)
- BMAL1 (basic helix-loop-helix ARNT like 1)
- PARP2 (poly(ADP-ribose) polymerase 2)
- EIF5A (eukaryotic translation initiation factor 5A)
- FOXG1 (forkhead box G1)
- ALDH6A1 (aldehyde dehydrogenase 6 family member A1)
- CHN2 (chimerin 2)
- LYRM1 (LYR motif containing 1)
- TOR1A (torsin family 1 member A)
- CHL1 (cell adhesion molecule L1 like)
- AOX1 (aldehyde oxidase 1)
- ACTL8 (actin like 8)
- GDNF (glial cell derived neurotrophic factor)
- ANKRD12 (ankyrin repeat domain 12)
- SATB1 (SATB homeobox 1)
- OXCT1 (3-oxoacid CoA-transferase 1)
- CALML3 (calmodulin like 3)
- GNAS (GNAS complex locus)
- AHCYL2 (adenosylhomocysteinase like 2)
- HBB (hemoglobin subunit beta)
- STAT5B (signal transducer and activator of transcription 5B)
- PIN1 (peptidylprolyl cis/trans isomerase, NIMA-interacting 1)
- NOP14-AS1 (NOP14 antisense RNA 1)
